# CPC006 HEPG2 6H-BRD-K10705233-40.0

Organism: Homo sapiens
Source: Enrichr library LINCS L1000 Chem Pert
Set type: genes differentially expressed after treatment with a drug or compound
Resource: https://clue.io/

Up-regulated or higher (78):
ACKR4 ADGRE5 ADH5 AK2 ALDH3A1 APBA1 APOE AQP1 ARHGAP32 ARHGAP33 ARHGAP35 ARIH1 ARL4D BEX4 BMP10 BNC2 C11orf71 C1orf35 C5 CACNA1I CARMIL1 CASKIN2 CBLL1 CCL25 CCR9
CD40 CDH3 CDHR1 CENPS CEP72 CHRNA9 CLDN15 CLDN7 CLPX CNPY2 CREB1 CYP2A7 CYP51A1 DCAF11 DEFB1 DHRS12 DMWD DOCK9 DPM2 EPB41L2 EPOR EPS8 ERG ERLIN1 ETHE1
FAIM FAM149B1 FERRY3 GAR1 HBB HEMK1 HS3ST1 HSD17B11 ITGB3 KIF5C LAP3 MVB12B MYO10 PMP22 PRKAR1A PTK2B RAB11FIP2 RADX RBM15B SH3BP5 SLC14A2 SLC5A6 TLE6 UTP14A ZNF821
ZNF83 ZNF862 ZXDB

Down-regulated or lower (35):
ABHD2 ACAA2 ADAM17 ATP6V1D ATP9B BRAP BTF3P11 BZW1 CCKBR CDC16 CEP57 COPS8 COPZ1 CPPED1 CRYBB1 DCAF8 DRAP1 DUSP4 EFHD1 ETF1 FUBP1 GCLC GINS3 IGHM IKBKE
LDAH NFX1 NRSN2 NRTN OXCT1 PAGR1 PCBD1 POLG2 TNFRSF21 TOX4
